Organism: Homo sapiens
Source: DSigDB
Evidence: expression signature from Connectivity Map microarrays

Down in HL60 cells (1):
- ATM (ATM serine/threonine kinase)

Down in PC3 cells (583):
EHD1 SUZ12 ENGASE ADAT1 CEP76 H4C8 DLC1 TTBK2 BEX1 CENPF NUCKS1 TSPYL4 UTP25 ELF1 INTS14 PSAT1 ATXN7 CINP MED14 CPE SMARCA2 NCOR1 TMEM168 MRPS18A NECAP1
KIAA0485 THRA ANKRD12 ZNF589 NME6 USP8 SMAD2 WASF3 RIPPLY3 AP1AR CEP68 PCDHA5 OSBPL11 NPAT YLPM1 BTN2A2 NAP1L3 SLC11A2 EPS15L1 PCDHA10 H4C15 BMP2K GABPB1 PCDHA8 MEF2C
HSP90B1 EEF1D ZC4H2 PCDHA9 FXYD3 EEF1E1 EIF4EBP2 SKAP2 ZNF211 ABCC10 TJAP1 SP100 FAM13B H3-3A PCLO MYNN RP2 ACOX3 NUDT4B GOSR2 HSDL2 PSME4 OPA1 UTP14C C2orf42
PRUNE1 CCNG2 TFAM MVB12B EXOG ETFDH TNFAIP8 ABHD5 ING3 C3orf52 ISL1 BCL11A ZBTB11 CREBZF PCDHA13 MSRB2 UBE2W FGF13 ELAVL2 SNRPN SRD5A1 HMGCR SEC23IP TRAFD1 MED13L
MORC2 PGK1 TBC1D13 SLC25A14 SNORD115-26 DHX29 PTBP3 FZD5 SSPN RRN3P1 LRP12 H4C4 ANKRD46 SEPTIN6 GAA ALDH3A2 CAMSAP1 MAPK14 LRBA ZNF112 ATG5 HOXA5 HNMT ATAD2B SEC23B
DYNC2H1 C10orf88 TXN CHST3 VPS41 NUP98 ZNF804A RPL37A SPAST PTER ERLIN2 ZNF264 SCAMP1 ZNF184 CBX7 PKP4 GRK6 CNOT8 CBR4 ABI1 SIDT2 H4C6 PALB2 ZC3H14 HAUS3
WDR48 SENP3 CEP350 CCNF COL4A6 POLR1HASP SNORD107 PRRC2C PCDHA11 IRS2 SLC25A40 LETM1 PTGER4 GSAP CD2BP2 HAUS5 CDK17 TCF4 CTH RAB3GAP1 GPRASP1 PPM1B ATF6B EFNB3 STAMBP
TRIO STAC MBD5 DHRS11 NFIB RAB11FIP1 NOVA1 BTRC PIAS1 ANOS1 ENTPD7 FUT4 DNAJB2 ELK1 CWC25 MDFIC GPR107 S100PBP RFX5 IGF1R SGPP1 FZD3 SAP18 EXOC2 CCPG1
CPD CCNE2 UBE3B ZNF696 CXCL12 ARIH2 REV1 SNORD115-13 TOX4 SAXO6 ANGEL2 HS1BP3 PCDHA4 ATXN1 SRBD1 CD40 CASP9 BCL6 TRMO EDEM3 VCAN MARF1 RBM48 HDAC3 IK
ITGAV SPEN GABBR2 EPHB2 EFNA5 TMCO6 SENP3-EIF4A1 JMJD7-PLA2G4B MEF2A RSL1D1 KPNA1 LIMK2 KIF5B HYMAI CCP110 RAP2C HDAC4 AGFG2 GOLGA6L3P TACC2 MRS2 TMEM208 H4C13 GUCY1B1 NFAT5
PDE1C LYPD1 GOLGA6L5P UBXN7 BLVRA GUF1 ELOVL6 DIDO1 ARAP2 H4C16 SLC25A11 ZNF174 RNF38 LIN7C MYO6 ATP2C1 TAF9B RNASE4 COX5B GOLGA6L9 PCDHA7 DPY19L2P2 MZF1 IRF6 ZBTB38
MET ABCC5 EIF5B GJA9-MYCBP ATM ERI2 KCTD12 COX20 ARMC8 DELE1 SUZ12P1 CTSV MICALL1 HLX DDX19A ASMTL THAP1 GEMIN4 NFATC2IP DBT ZBTB24 PCDHA12 SNORD45B SPART SNHG14
PHACTR2 PTBP2 GPD2 C9orf78 HDHD3 FBXL5 TRAPPC2 DICER1 HDAC9 UBE2B TRPC1 EXOSC2 AP3S2 NCOA3 DCP2 NME3 SNORD45C KAT2B SERPINB1 SPOUT1 SH3BP5 GRSF1 YY1 PLA2G4B FDXR
COMMD10 MARCHF3 PLSCR4 PDK3 DNAJC16 WRN STK38L USP12 MPZL1 NUBPL NR1D1 TPK1 TUFT1 TMEM160 FECH NCBP3 ARPIN-AP3S2 RGL1 HDDC2 PER2 RNF144A SSX2IP CCDC68 TASP1 MCM9
MTCL2 EEA1 H4C3 EFEMP1 PCDHA2 ZNF200 NCKAP1 HDGFL3 NUDT4 IP6K1 KCTD9 NASP SMAD5 HEMK1 OGT SLC35D1 CTC-338M12.4 SATB2 TMEM62 CSNK1G3 MTMR9 LPP SPAG9 C8orf60 RAD51D
NFYB CASP8AP2 NMT2 ASAP1-IT1 TNFAIP3 PABPN1 SF1 JMJD7 ZNF8 FBXO3 ITPR2 MIPEP ZCCHC4 SMAD4 CREBL2 IL33R DCTN5 RB1 PRKY SNORD45A CBLB HOXA1 OSBPL8 MPDZ ELF2
HECA CDC37L1 GPSM2 E2F8 SIKE1 H4C14 RHEB RABGAP1 MAGEA6 ETNK1 RC3H2 ARPC4 MAP3K14 VAMP1 RAB2A SCRN3 CLIP1 ZKSCAN5 PHF2 NCF2 B3GNT2 ATXN7L3B RABGGTB TTC28 SLC4A7
H4C9 HPGD USP46 MBD4 KRIT1 ARFIP1 MED6 PCNX1 NXT2 CYB5B FNIP1 RAPGEF6 PKNOX1 SPAG16 TUT4 WDHD1 SNORD115-7 TRIM38 ARHGAP11A ENPP4 RPL31 CDK19 CARD10 TUT7 PLEKHA5
MEIS2 ALMS1 TBXA2R OGFOD2 MID2 UEVLD DCAKD H4C12 PRKX H4C2 MIA3 CLCN3 TTC17 MED27 FGGY MRPS12 RAB23 NELFA ERAP1 PCDHAC1 WT1 EOGT PAPOLG SLK ALG13
MAT2A IRS1 SLC25A36 MACROH2A1 TMEM186 UPF1 MAGEA3 PRR3 PIN4 AVL9 BICD2 GAB2 SMIM8 DAB2 GIGYF2 INTS6 GOLGA6L4 PCGF2 DNAJC12 H4C1 PCDHA1 CTPS2 DND1 KMT5B ZNF134
RALGAPA1 SNORD116-28 SETD4 PCDHAC2 VDAC3 HADHA ZMYND11 MAMLD1 TRIM66 ANKRA2 NR3C2 PRRG1 QKI TOGARAM1 REV3L RNASEH2B OSGIN2 SNX24 MTO1 CDC14B UBE2L3 MSRA CTSB TBP TCF7L2
ENSA MAPK13 ARID4B DMAC2L MPZL2 DCAF11 AKR1C1 HS2ST1 MCM10 ZNF236 PIGL SOCS5 TANK INTS5 PCDHA6 FAXDC2 H4C11 DET1 TTC31 ZNF652 MYCBP NT5DC3 MIR943 ZNF623 SNX16
SCYL3 CELF1 ZKSCAN4 DNA2 UBE2I MAP7 VASH2 MANEA ABRAXAS2 LSM5 PICALM PCDHA3 EPOR LPAR2 EIF2AK3 PLPBP ERMP1 IPO9 API5 TRMT2B DNAAF4-CCPG1 TWF1 GOLGA6L10 ENO1 SRSF11
NEDD4L H4C5 GGA1 SEL1L EEF1AKMT3 TRA2A CACFD1 WBP4

Up in PC3 cells (808):
AGBL3, FCER2, IL4, CDHR2, SPANXC, SCN7A, MYRF, OPRPN, GALR2, HAB1, SSX1, KIF25-AS1, PLCB1, CPN2, FAM215A, SPTBN5, SPRR2B, KCNH1, ZSCAN12, MYH11, ALB, APOB, NAG18, ITGAL, CLCNKA,
PRH1, BMP7, PTPN22, ZNF407, LINC00328, LAMA4, APBB1IP, CFHR1, KCNQ1OT1, LIN7A, SPANXD, PPIAL4G, TMPRSS4, ORM1, IL2RA, NIPAL3, IGHG2, LOC100505498, ENPEP, TUBGCP3, HMGB3P19, HOXD10, MUC5B, TSPY8, FLJ13224,
DNAI2, EPHB1, PICALM, PPIEL, TRPM1, ADAMTS2, PMS2P1, LMF1, CSH1, IMPG1, PDE4D, SP100, HTR7P1, IGHV3-72, OTOF, MAP1A, EDN3, DMP1, ANK2, PAX8, SPATA31A1, DKKL1, ANGPT2, ANKRD53, VSNL1,
FLJ21369, GAGE4, H3C12, ACHE, PDE3B, SPAG8, ADAM8, ABAT, ACRV1, DCLK2, IGSF6, FEZF2, HLA-DQB1, VDAC1, SLC35E3, PPP1R3A, RAB30, GABRA5, GTF2A1L, DDC, STON1-GTF2A1L, PRB1, POLH, TNFRSF11B, RHEB,
RGS5, GAGE12H, VWA7, NHLH2, OR2F1, LILRB2, NPY, TACR3, PCDH7, PMS2P6, KIR3DL1, YWHAE, SSX4B, HTR5A, KLF9, ACTG1P4, XAGE1B, ITGB7, HNMT, BLVRA, POM121L9P, BFSP2, KMT2D, C1RL, GAGE6,
F7, XCL1, ABCB4, IGHV4-31, SSX2B, APOH, OLFM1, CIRSR, ZNF81, SGCA, TSPY1, GYPC, KRTAP1-3, MPIG6B, ALPP, RRAD, HABP4, LOC653513, IGHG1, UGT1A9, CHI3L1, BRAP, ADRA1D, KLK3, MS4A4A,
CD84, PSCA, POM121L10P, TBX5, ANP32D, CYSLTR1, RARB, MDM2, ACOXL, VPS16, FOXD3, SIX3, WASL, XRCC4, LILRB5, LRTM1, ALDOB, SCAND2P, CYLC1, RAB3GAP2, GRID2, OR2H2, IGK, NLGN1, LOC643733,
ST14, H3C11, TSR3, ARHGDIA, GRIK4, ABCC6, PBX2, TBCAP2, CASP1, ABCC2, ZGPAT, DLX4, GNGT1, MIR622, HMGB1P12, WSCD2, STS, TSKS, MAPK8IP1, SMARCE1P2, TTLL1, SPRR1A, PARP8, SPI1, GAGE12F,
MAP3K1, FCGR2B, POU3F3, CWH43, LEP, ATP6AP2, TNNT2, GAGE2E, DUX4L3, CD300A, ST8SIA5, ABCB1, ATXN3L, KCNQ4, RABEP1, UTP14A, NRAP, KRTAP1-1, LILRA6, SZT2, SPTLC3, ZC3H7B, EFCC1, ABO, AMY2A,
DNAJB12, GAGE2D, IQCC, DUX4L4, CYP4A22, GAGE1, SBNO2, MBD2, TSPY10, SPON1, GAGE8, HCK, ALDH6A1, RGS14, TRPC7, CCL2, SMG7-AS1, ATP2A3, H2AP, POU6F2, TADA3, IGHM, NECTIN1, NTM, EMX1,
POM121L8P, BRINP1, EDA, APOC4-APOC2, EPB41L4A, GDF15, KYNU, RALGPS1, CAMK2A, DKK3, TRIM15, RAP2A, RND2, GSC2, SLC11A1, BRF1, FGA, INTS15, DUX3, SUPT20H, TEKT2, SIGLEC9, ADRA1A, LOC727983, NEURL1,
UGT2B17, GAGE12J, IL1RN, OAS1, EPO, TNFRSF9, CSH2, ADAMTS8, H3C10, TCL6, LOC202181, AFDN, PMS2P5, BPY2, DACH1, TPSAB1, LILRB4, CACNA1E, DLG2, HSD3B2, SMR3B, CCL5, RPS29P28, DUX4L5, SCN10A,
H3C1, GGA2, NEUROG2, FCAR, SLC16A6, VENTXP1, DUX4L2, GRIA3, KCND3, PARVB, CCKAR, LILRB3, CXCL13, CSAG3, NAT8, CALML3, MUC16, GAGE12E, CAVIN2, MYH6, RPL23AP22, RREB1, PSTPIP1, PPP1R2C, NRG1,
S100A8, CTNNA1P1, MYO7B, CACYBP, APOC2, LRRC23, MAGEB4, SEPTIN5, ARTN, CALR, IGHV5-78, IL17B, CCDC70, CKM, KRT20, BRDT, TANK, LZTS1, MTHFR, PRH1-PRR4, POM121L1P, NHERF2, TFAP2A, SKIL, PPEF1,
JUP, PDX1, TRDV3, UGT1A8, TBX10, SAGE1, PARD6B, ATRNL1, GAGE12I, BMP8A, CACNA1G, NADK, AMY1A, CD1D, KIDINS220, FKBP5, MRE11, TNNT3, IL2, NAT8B, IGLV3-10, SLC6A2, CASS4, SPATA31C2, SPATA31A5,
IRAK3, GABBR2, GAB1, SLC7A8, AGT, PPIAL4A, SSTR2, TSPY4, SIGLEC6, SOX5P1, SPANXB1, CCAR2, BTF3P12, ADRB1, KRT8P17, GAP43, OSBPL10, FCGR3A, E2F2, BAALC, APOC4, PBRM1, SLC38A4, ABCC9, CLCA4,
DDX11, IGHD, FGF8, ADAM28, BLK, HPD, DRC8, CLCNKB, PSMD5, AHI1, LOC57399, HSPB6, GAGE12D, PTPRC, IGKC, GRM8, FARS2, HES2, CEACAM7, PSD4, ITGB3, PBOV1, LY9, ALPI, HOXD3,
AGXT, TF, KRT31, PTPRB, DUX4L8, ACTL6B, TJP3, TFAP2B, CD74, EBF2, KRT23, TSPY3, UPB1, GAGE5, ITGA2B, SYT5, RNASE1, SEPTIN4, TNP1, MAF, KCNJ13, PDE7B, PCK1, SLC13A4, CLEC2B,
IL5, H3C2, MUC5AC, HOXA6, ESR1, CRH, HOXB8, RASA3, PTPN18, TMEM144, GNRH1, CYP4F2, COBLL1, DNPH1, GH2, MMP16, TNP2, CYP4F3, TSPAN2, ABCC8, SEPT5-GP1BB, GRK4, IGHG3, IGLC1, KRT17,
DUX5, ATXN2L, THPO, PRB4, GREB1, AZGP1P1, IFT140, GAGE12G, MORC1, JCHAIN, AFF2, LOC441259, GLULP4, MYH1, H3C6, ADAM2, COL6A1, ORM2, RBPMS, GOLGA8A, BCAT1, POLR2A, TSSK2, DNAI1, PP14571,
NRXN3, ATP1B4, AIM2, HLA-DOA, TLX2, FYB1, NRP2, SULT1C2, PRB3, HMGB1P17, DSPP, PDE6C, PTGDR, SPATA31A3, GPR17, ATP11A, CADM4, NKX2-1, EFHC2, APPBP2, H3C7, TMF1, AZGP1, LYZ, MLLT10P1,
MNDA, PCYT1B, CDKL1, NR5A2, NACA2, ICA1, GAGE3, CSHL1, UNC13A, FCGR3B, PTGER3, MAGI2, PHF2, CXCR2, PTEN, PAPOLB, GJA8, PCDHB17P, TEF, SAMD9, SULF1, CCN6, ZNF440, RBBP4P4, YME1L1,
RUFY3, SFI1, AAK1, VPS45, IGHV3-23, H1-5, OMD, FCGR2A, LOC100996761, RAP2B, MYO7A, CD8A, MAP2K7, MYH4, COMP, APC, MYH7, PMS2P4, CHI3L2, ATF6B, GAS1, DNAH6, LIME1, PVALB, ZBTB16,
EEF1DP5, H3C4, FGFR2, CSAG2, EPS15P1, NCF4, ZNF44, NRXN2, DUX4L7, RGS9, TACR1, CYP3A43, PLCE1, RERE, APOD, DCAF1, FBXW10B, KCNK3, ADCY8, TIGD6, ASAH1, CCL11, GP1BB, SOX2, IL36RN,
CFTR, SIRPG, ZNRF4, CNOT4, LOC100996724, ZNF80, LCE2B, RHBG, PADI4, SCGB2A1, IL37, ATP1A2, PLEKHG6, ZBTB17, CNOT3, KCNB2, GAGE2A, ADCY10, HOXD13, SOX14, SEMA6A, HDLBP, NR0B1, TFPI, ANKRD40CL,
SPATA31A7, MAGIX, CAMK1D, HOXB3, CEACAM1, FRMD4B, DUX4L6, RAB27B, SLC2A4RG, HOXA7, GAGE12C, HAMP, MFAP5, CYP2U1, PRH2, ADGRE2, MRPS11P1, FLT3LG, MEG3, HTR7, GUCA2A, MSMB, PRM2, RAB5C, IBSP,
FBXO24, B3GALT2, ZC3H15, JUND, CFH, CAPN3, HPR, SSX2, LIMD1, NEFM, CLIC1P1, DAPK2, OLIG2, GAGE7, ALOX5, SPATA1, TLE4, GRAP2, TNS1, IL3, DLGAP2, BTF3P11, LPAL2, CYP4F8, KCNG2,
SFRP1, CC2D1A, KHDRBS2, PPIAL4C, IGH, MBNL1, MEOX2, LSS, LOC101060181, CCDC198, ZNF749, EHD2, TEX13A, KIR3DL2, L3MBTL1, DLC1, PLD1, CACNB4, CDH6, MAPRE3, BTN3A3, LOC100505915, UGT2B15, TNNC1, PKD2L2,
EPB41, IFT74, HOXD12, PDE4DIP, KCNH6, GAGE2B, XCL2, ITGB4, DUX1, MAPK11, IGHA1, GTF2A1, CPM, FGF20, VAV2, GAGE2C, MEP1B, NEUROG1, APOE, IKZF1, ABCB11, MAB21L2, LCP2, AKR1C4, ERG28,
KRT14, BFSP1, AURKAP1, CD6, H3C3, AFF3, MTMR3, ZNF460, HSPB3, SIGLEC8, SCT, COL9A3, SVEP1, DOHH, PRDM2, TP73, PDE4A, TTC39A, SPX, GRM4, SMR3A, NCR1, SLC6A1, FABP7, IGFBP7,
CRYGC, DRD3, GBP1, ETNPPL, TARP, CDH5, SERPINA10, FAM149A, PML, ZPR1P1, ZNF780B, GP2, TRO, AMY1B, IDUA, GH1, NF2, STK3, NCOR2, CAVIN3, AMY2B, RGS1, ARHGEF10, KCNJ9, MXD1,
BMPR1B, SPATA31A6, ADAM3A, ST8SIA3, SNED1, CNGB1, RNF6, RNASE2, COL14A1, MYH3, GABRA3, POM121L4P, BCL2L1, CORT, H3C8, DOCK2, PPFIA2, LAMB4, ZNF155, TIMM17A, PRSS3P3, DUX4, IFNA1, SSX4, COL4A3,
AMY1C, HAVCR1, APOBEC3F, SERINC2, DLGAP1, ERC2-IT1, RGS12, ZNF711

Compound: sulfaguanidine
